PARL
Homo sapiens, CM4AI KOLF21J CRISPRi Gene Perturbation Atlas, Harmonizome

Up-regulated genes (284):
OR52N2, SLC24A1, SRP72, NTMT1, ALDOB, HMX2, TGM5, RPL23, CCRL2, SH2D1B, TAL2, KHDRBS1, ANKS3, BIN2, PSMD10, U2SURP, TRIM42, FOXD1, SCN10A, CDC42EP1, DHRS4L2, NFKBID, SLC52A1, RPL15, GPR162,
THUMPD1, SPATA25, PODN, ARHGAP11A, NUTM2A, IL25, SLC9A3, EDN1, BMP7, GGACT, ASB9, CNGB3, C1QL3, EEF1B2, SLC28A1, CD200, GRID2IP, AGTR1, SFTA2, FNDC1, SYCE3, RPS27, EIF4E1B, BCL2L15, LCN9,
CIMAP2, RUSC1, NSD1, RPL32, RB1, CCDC13, TRIM77, PSMB8, CARS1, AHSG, DNASE1L3, RPL13, IL15, ATP10B, ASGR2, IL40, TCF3, NAPSA, ECI1, RPL41, OR4D1, ANXA1, OXGR1, ANXA2R, CPAP,
AKAP11, CIDEA, SMAD4, HTATIP2, TEKTIP1, CFAP161, DOK7, EDAR, SSC5D, RASSF6, RPS19, GSTT4, OTOP3, CCDC90B, INHBE, CARD9, PAPOLG, EIF2S2, FAM151A, MED16, KCNMB1, DLG4, ZNF853, CRYGB, C22orf31,
PRMT1, TRIM6, RAD21L1, ATP6V0D2, SETD1A, MB, RSPH4A, KRT222, IRGQ, CFAP74, MAD1L1, LTBP2, SET, MBOAT4, EOMES, ABCG4, HSPB3, SLC7A4, NECAB2, EVI2A, TSPAN32, PITX2, CLEC3A, DMRT3, KCNA6,
HTD2, RPSA2, SPHK1, GARS1, SPRR2F, MMP3, CD226, ANKRD9, SERPINB3, KLK15, IL23A, ABRACL, CPB2, GJC2, HOGA1, B3GNT3, ADH4, RPL37A, KLHL1, GORASP1, BEND5, VIM, KLF5, IQCN, LRRC3,
SMIM17, OSGIN1, CENPQ, UBE2S, GFAP, SKOR2, RIBC1, AP2M1, SPINK6, OR5V1, FCN3, CHRFAM7A, TNFSF13B, SKP2, COPS5, UBE2K, THSD8, VENTX, TIPE2, ADAM12, CPM, PHOSPHO1, CCDC88C, COL14A1, CHRNA4,
C1QTNF9, CCNB2, ITGA11, BRINP3, DACH2, RSPH10B, MLC1, VWC2L, NPC1L1, TTLL8, PABPC1, CPA1, PAK2, CNRIP1, DSC1, NFIX, SNAI2, CAPN10, PVRIG, POU4F1, SLC38A8, LIPJ, PPP1R14D, CCDC83, BTNL3,
STX11, ERICH4, CALCOCO1, WNT16, FAM222A, RRBP1, HSD17B13, MYL5, LGALS2, FGF9, TMEM236, ATP1A2, KCNA2, PRDM13, ERAS, RGPD3, FNDC11, POLR2K, HRG, JAML, FAM241B, DHX9, EVPLL, CXCR4, TAF15,
EPX, RPS9, EXOC3L1, DUSP9, TMED10, ERICH6B, KCNK6, OSTN, KCNJ3, ZNF225, YDJC, SCN7A, SLC22A25, LOXL2, GCM1, ATP8B4, CTNNBIP1, SPAG7, HAS1, SH2D7, AKAP3, TSHZ1, GPX2, LOXHD1, ASB4,
NLRP9, RXFP1, SCG2, ITGAL, TSPAN1, GPRC5A, ACAD8, TMEM191B, NR4A2, KCNJ5, CNGA4, OR13C3, TRIM31, TGM6, CALR3, DEPDC1B, HDGFL2, SFT2D3, ZCCHC18, STMN1, HOXA10, TESPA1, NEURL3, ZNF865, CH25H,
ANP32E, PLCG1, DNAAF6, GREP1, H2AZ1, NOLC1, GNAT2, SLC26A4, NEUROD4
